Bexarotene_Hs 766T
Homo sapiens, Harmonizome dataset Tahoe Therapeutics Tahoe 100M Perturbation Atlas

Bexarotene perturbation in Hs 766T cell line (Tahoe Therapeutics)

Set type: drug perturbation
Association: gene-drug perturbation associations by differential expression of gene following drug perturbation
Measurement: gene expression by RNA-seq

Increased expression (100):
MTSS1, SLC35F3, FLNB, TRIO, PHLDB2, PALM2AKAP2, PDLIM5, CD55, PSD3, TIMP3, RAI14, LMO7, IL1RAPL1, KCNMA1, AKAP13, MEF2A, ST3GAL6, PDE4D, HERC4, PICALM, LAMC2, FNIP1, PLS3, FNDC3B, MSN,
ATP2B4, NAV2, GRB10, RNF217, RASAL2, PODXL, NRIP1, DPYD, DOCK5, ZEB1, LAMC1, RABGAP1L, CALB1, ASAP2, CAPRIN2, GBE1, ADAMTS16, SLCO1B3, ALCAM, MAP4K4, HMGA2, UTRN, RCOR1, LRRFIP1, BCAR3,
ITGA2, HIVEP3, DCBLD2, HIVEP2, MACF1, MBOAT2, ZSWIM6, ESYT2, NCOR2, PTK2, FRMD6, HIVEP1, TNS3, MYH9, KCNK1, ADAMTS6, CDH11, THSD4, ITCH, ABI3BP, INTS6, NAB1, TSC22D1, DOCK9, FUT8,
KIAA1671, EXOC4, MECOM, ANO1, VMP1, PALLD, ZMIZ1, PPARG, GLS2, ITPRID2, CDKN2A, SULF1, DOCK4, DIAPH1, MICAL2, SLC5A3, CDK6, SQLE, CDK17, EFNA5, EGFR, SPIRE1, ZC3H12C, YOD1, SLK

Decreased expression (100):
GAPDH TMSB10 MT2A B2M TPT1 RPS21 PTMA RPS6 RPLP1 RPLP2 IFITM3 RPS8 LMNA RPL11 S100A10 HLA-B RPS19 RPS13 IFITM1 LOC112694756 ENO1 GNAS TMSB4X NDRG1 RPL12
RPL35A S100A6 RPS3 FTL RPL23 RPL8 RPL37 HSP90B1 YWHAB KRT17 RPS24 S100A9 RPL37A S100A2 RPL34 HSPA5 CLU RPL19 RPS25 RPS12 SH3BGRL3 RPL36 MARCKS PSMA7 RPL30
RPL32 EIF1 RACK1 RPS29 RPL31 RPL7A RPL5 NUCKS1 CNRIP1 RPS23 ID1 IGF2 RPS27A RPS27 RPS4X RPL26 ARL6IP1 LDHA SLC25A5 RPL28 MT1X RPS14 IFI6 RPLP0 RPL35
YBX3 ATP5F1E ALDH3A1 RPL27A RPS16 PLAT COX4I1 RPS11 RPS20 VDAC1 DSTN PPDPF SF3B2 S100A4 DHRS3 EIF2S2 IER3 CAV1 RPL36A PKM LGALS1 S100A11 FSCN1 GUK1 EEF1D
